Gene list: OXSR1 knockdown 96h A375
Species: Homo sapiens
Database: Enrichr library L1000 Kinase and GPCR Perturbations
Set type: genes differentially expressed after knockdown, knockout, mutation or overexpression of the named gene
Resource: https://clue.io/

Up-regulated or higher (300):
CDH8, TTLL5, IGSF9B, PLCB2, PAFAH1B2, NOS1, LRRC3, CC2D1A, NENF, RPS27, GON4L, ZNF839, NPFFR1, HMG20A, NLGN3, ID2B, ANKS1B, ZFHX2, CRISP1, MYO7B, HEXA-AS1, SLIT1, ZC3H7B, CMKLR1, SPIN2A,
HEXA, TEX41, RPLP1, NECTIN1, RPL37, DENND2D, MCF2, NOS3, STRADA, N4BP2L1, PCDHB1, UCP3, FRMPD4, HTR4, FARP2, NSUN5P1, LARP7, ASMT, PVT1, UTF1, CHRNB4, CLDN11, VPS45, TBX5, FOXD3,
TPSG1, ZBTB33, DNAI2, MYCNOS, GNA15, HIBCH, TSPY1, HYDIN, DRICH1, MGAT1, B3GALT1, ADARB2, CPLANE2, RPS28, CASP10, ACOT11, LINC00588, SLC4A5, SH3BP1, PSEN2, OR2H2, TBC1D13, WDR59, FLJ13224, LINC00474,
PPARA, ABCD4, MOGAT2, DNAJC28, LOC100507164, PTPN9, ZBTB39, ANKRD36BP2, ZPR1P1, CHRND, NSD1, CYP3A4, SLC66A3, ZNF174, PSG2, HCN4, MAGEB4, CNGB1, PCDHA5, MPP2, ZNF391, STXBP2, INO80D, VPS53, MTMR8,
FLJ11292, ARSB, FOXL1, ATXN3, PCDH11Y, CNGB3, TXLNA, CYP2C8, IFNA6, CSNK2A2, AFF2, AMELY, DOLK, H4C7, SSBP2, PGAP1, ERC1, PDIA2, RPL13A, PUM1, OTUD4, SLC13A2, TTLL3, NF2, OR3A2,
MYOD1, NRG2, GLP1R, TECPR2, PLA2G2F, RHO, ASIC2, TNR, FLJ20712, COL4A3, AKIRIN2-AS1, CDH9, HCRT, IBA57, ZNF235, ERC2-IT1, TUB, BTN2A3P, GPR31, MIP, SPACA1, MYL10, MED25, URB1, ZNF695,
LOC730227, TAS2R7, LOC57399, TACR1, PIK3C3, CDH20, TEX28, GEMIN7, DNAH2, SMG6, KRT35, CGRRF1, PIWIL1, RHBG, ZNF3, HARS2, CCDC57, MAGEB3, RFX3, SCNN1G, TSGA10, FOXH1, GSN-AS1, GALR1, KCNC3,
EFNB3, HPS1, MVB12B, PHLDB1, ALDOAP2, TAF7L, GOLGB1, KCNJ13, MBL1P, CCDC40, AMELX, SMAD5-AS1, TBX1, H2BC15, THPO, RPS27A, HADH, RORB, LLGL1, ZNF224, MED9, L3MBTL1, CPT2, HAAO, PRDM10,
ARHGEF15, IVD, PTCD1, RAB30, RANBP17, RFX1, BRD8, ATF6, CHRNA6, GATB, FHIP2B, LMTK1, HYAL4, ASCL3, PTPN1, KAZALD1, EDDM3A, TCP10L, DAB1, CCDC30, STK10, LOC646934, FFAR3, RDH8, CRYGD,
LZTS1, HCRTR1, MTRF1L, HDLBP, KDM4A, PDE11A, TP53BP1, SNX13, NDUFV1, LDAH, OR3A1, ADAMTS8, PCDHGA11, DDX28, EPCAM, DPH5, ZNF471, NAT8B, SPATA6L, TAC3, NFRKB, SLC25A14, UBQLN2, NPHP1, P2RX2,
WNT1, ADRA1A, PSG1, TMPRSS15, FAM215A, DOCK6, RAX, COX10, ZFYVE9, GAPDH, GPR50, RPS19, PMS2P4, CBLB, MAU2, PLEKHG3, KLHL1, EAPP, KRTAP1-3, KIF1A, BTC, PRKCQ, MYO5A, RUNX2, RARS2,
TRPC3, JHY, HSD17B1, TRIM27, SLC7A4, VPS39, GNA11, EPM2A, HOXA2, LOC79015, SLC24A1, SRPK2, OR12D2, CIAO1, CFAP74, MAMLD1, ACSL6, YIPF2, LOC100131510, HES2, PDPR, PPIA, PDX1, MAGEL2, FBXW10B

Down-regulated or lower (300):
AANAT, ABCD2, ACLY, ACOT9, ACTB, ACTL7A, ADAM22, ADAM29, ADAMTSL4, ADIPOR2, ADSS2, AGFG2, AGL, AIRE, ANKRD34C, ANXA2P3, ANXA7, APOL5, ARL8B, ARPIN, ASIC3, ATXN8OS, B4GALT2, BMP10, BUB1,
CABP1, CACNG2, CALM2, CAMKK2, CAPN11, CARD10, CATSPERG, CCDC9, CD320, CDC14A, CDC20, CDC25B, CDK7, CDKN2A-AS1, CHD2, CHRD, CHRM4, CHRM5, CHTOP, CLASP2, CLEC4E, CLTA, COL19A1, COPS7B, CRACDL,
CRKL, CROCCP3, CRYBA1, CST8, CTAGE11P, CTDSPL, CYLC2, CYSLTR1, DARS2, DCAF15, DDX51, DDX54, DGCR5, DHX35, DIAPH3, DIMT1, DISC1, DMTF1, DRD4, DSCC1, DYRK1A, ECE2, EEF1AKMT2, EIF4EBP2, EPB41,
EPS15, ERO1A, EXOC6B, EXOSC7, F2RL3, FAM182B, FAM204A, FAM234B, FCGR1A, FDPS, FGFR4, FKBP8, FOXE3, FOXN1, FRMD1, FTSJ1, G6PC2, GABRA1, GABRD, GABRQ, GAGE1, GCNT4, GHITM, GIN1, GLRA1,
GLRX3, GLUD2, GNAI2, GORASP1, GPR132, GRIA4, GRIK3, GRM6, GRTP1, GTF2A2, GUCA1B, H2AC4, H2BC13, HERC3, HIGD1A, HK2, HLA-DRB6, HLCS, HMGB1, HOXC5, HR44, HRH4, IFNA7, IL12RB1, IL24,
IL3, INE1, ITGB1, JMJD6, JPH3, KCNA10, KCNC4, KCNH1, KCNIP2, KDM3B, KIAA1654, KIR2DL3, KISS1, KNL1, KRT37, LGALS13, LIG3, LILRP2, LIM2, LINC01587, LOC100131825, LOC100506571, LPCAT3, LRIT1, LRRC20,
LRRFIP2, MADD, MAFK, MAP3K9, MAPK1IP1L, MASP1, MBNL1, MC3R, MCHR1, MIOS, MLN, MMP27, MSI1, MT4, MTAP, MTHFR, MYO3A, NAP1L4, NCAPH2, NCKIPSD, NCR1, NEK2, NFIL3, NFKB2, NIPSNAP3B,
NPAP1, NRL, NTN1, NUP88, NUP93, OPN1SW, OPRL1, OPRM1, OR10H2, OR1E1, OR1F2P, OR1G1, OR2S2, OR6A2, OR7A17, OTOR, OVOL2, OXSR1, PAFAH1B1, PARP1, PARPBP, PAX7, PCDHB8, PCDHGC3, PCMT1,
PCNA, PCNP, PDE4A, PDHX, PFKFB4, PICALM, PIGO, PLSCR2, POLR2I, POP4, PPBPP2, PPIAL4A, PPP2R3C, PPP2R5A, PRPS1L1, PTPN6, PTPRJ, PTPRR, PUF60, PXN, QRICH1, RAI1, RBM12B-AS1, RFC5, RNF6,
RPL14, RPL21, RPL32, RPN1, RPS10, RPSA, RSU1, S100A6, SAGE1, SBF1, SBSPON, SCAND2P, SCARB1, SEC14L3, SEC22A, SLC11A2, SLC13A4, SLC22A13, SLC24A2, SLC8A1, SLCO1A2, SMAD9, SMIM2, SNU13, SOX14,
SOX30, SPIDR, SPTB, SQSTM1, SRCAP, SS18L2, SSTR1, STAG1, STIM1, SUV39H2, SZRD1, TACR3, TAF1B, TAF9, TBR1, TCF20, THAP11, TIAL1, TINF2, TMEM151B, TMPRSS5, TNK2, TRAPPC9, TSC22D2, TTC22,
TUBA3C, TUBA8, U2SURP, UBP1, ULK4, USP14, USP22, USP49, VPS50, WDR48, WDR62, WNT6, XRCC6, XYLB, ZBP1, ZBTB14, ZDHHC6, ZNF143, ZNF157, ZNF205-AS1, ZNF221, ZNF257, ZNF287, ZNF484, ZNF671
